TMEM131
Homo sapiens, Harmonizome dataset CM4AI KOLF21J CRISPRi Gene Perturbation Atlas

transmembrane protein 131.  (NCBI Entrez Gene Database, 23505)

Set type: gene perturbation
Association: gene-gene perturbation associations by differential expression of gene A following perturbation of gene B
Measurement: gene expression by RNA-seq

Increased expression (226):
TFEB, PROC, TRAF3IP3, ZNF441, DPEP1, PTGER4, TUBAL3, SCN10A, MDGA1, ZNF540, MST1, CC2D2B, OR1F1, CLCN1, CD6, STKLD1, GAL3ST2, DEUP1, TFCP2L1, LOC122539214, H3-5, BTBD16, LEP, RXFP2, LRRTM1,
APLN, VSTM2A, SKOR2, OSR2, CD19, PKP1, PCDHB9, PRSS41, ECEL1, PROKR1, IL17RE, ARHGAP36, PSCA, ACVRL1, MMP28, TSHZ1, TMC3, KRTAP5-5, SGCG, RNASE1, SELE, MOGAT2, LILRB3, LBP, SLC39A4,
GFI1, CXCL1, OXTR, C9orf152, LCN15, PARP10, SLC5A9, LOC124905976, TAF9B, BDKRB2, MIOX, OR51M1, F5, WDR93, ROPN1, LRRC71, FKBP6, ZAR1, TMOD4, LOC114841035, EXOC1L, GREP1, C20orf204, OR52P1, EZHIP,
GARIN6, C1QTNF12, HAL, ARHGAP15, C9, THPO, WNT11, TNFRSF14, LTC4S, NTRK2, HMGCLL1, AGTR1, PDE6C, CATSPERD, TMEM233, MSX2, RGS22, PGLYRP1, TACR2, CACNG4, ZAN, MC1R, DNASE2B, NPNT, GRHL3,
RNASEL, ART1, URAD, GOLGA6A, ADAM2, OAZ3, HMGCS2, RANBP3L, CLEC18C, ISLR, FAM163A, TIGD3, NPPA, EBF3, KCNK3, ERICH6, RGS11, TNR, DPRX, CLRN1, SOD3, TEKT1, DAPL1, ATP10B, OR4D1,
CDH22, GPR150, SERPINB8, FCER1G, BHLHA15, PLD6, PTPN22, P2RX1, KLK15, KLK14, CLIC5, KLK7, TBX1, ITGAL, PTPN20, ERMN, PAG1, SP100, FAM25A, MAEL, POU3F4, POTEI, IRX4, SHISA3, ROM1,
NKPD1, SLC22A31, PADI4, ALOX15B, ITPKA, AHSG, DNAJC22, TMEM184A, KCNH3, TBC1D21, CYGB, SLCO1C1, SPINT4, RP1L1, MTARC1, RNF187, PRKG2, JAZF1, LRRC8C, ATP1B3, PROM1, ACRV1, SLC3A2, EMCN, CEP295,
ATRN, HCRTR1, TTLL2, RRP15, MMP24, MSRA, ATP6AP1, APOBEC3F, PCOLCE, HAPLN4, BCLAF1, EFCAB14, LRP8, CNMD, FAM221A, SESN2, ADPGK, ITM2B, FOXRED2, SPINT2, COG7, DHRS1, HMGN5, RPS6KA2, CCK,
NCR1, HSD17B2, PRRG1, RINL, TTC17, PXDN, NKAPD1, ZNF215, DHCR24, PATL1, ZNF652, USP38, CHID1, AGBL2, DIAPH3, HELLS, ERBB3, SH3BP4, OLFM1, MRPS10, SLC30A7, ZNF836, TTYH1, TMEM107, TAPT1,
TRAPPC9

Decreased expression (125):
- COL12A1 (collagen type XII alpha 1 chain)
- GRPR (gastrin releasing peptide receptor)
- SYNRG (synergin gamma)
- RBM43 (RNA binding motif protein 43)
- BBOX1 (gamma-butyrobetaine hydroxylase 1)
- SYBU (syntabulin)
- SLITRK4 (SLIT and NTRK like family member 4)
- PHYHD1 (phytanoyl-CoA dioxygenase domain containing 1)
- B3GALNT1 (beta-1,3-N-acetylgalactosaminyltransferase 1 (Globoside blood group))
- ZCWPW1 (zinc finger CW-type and PWWP domain containing 1)
- ACVR1C (activin A receptor type 1C)
- UAP1L1 (UDP-N-acetylglucosamine pyrophosphorylase 1 like 1)
- LIPT2-AS1 (LIPT2 antisense RNA 1)
- AGBL4 (AGBL carboxypeptidase 4)
- FES (FES proto-oncogene, tyrosine kinase)
- CACNA2D4 (calcium voltage-gated channel auxiliary subunit alpha2delta 4)
- PLA2G4B (phospholipase A2 group IVB)
- CHL1 (cell adhesion molecule L1 like)
- C2orf80 (chromosome 2 open reading frame 80)
- SLC49A3 (solute carrier family 49 member 3)
- MATCAP2 (microtubule associated tyrosine carboxypeptidase 2)
- MYL11 (myosin light chain 11)
- UBE2QL1 (ubiquitin conjugating enzyme E2 QL1)
- CNTN3 (contactin 3)
- MPPED1 (metallophosphoesterase domain containing 1)
- CATSPERT (catsper channel auxiliary subunit tau)
- OVGP1 (oviductal glycoprotein 1)
- TNFRSF13C (TNF receptor superfamily member 13C)
- FAM167A (family with sequence similarity 167 member A)
- CYB561D1 (cytochrome b561 family member D1)
- ALAS2 (5'-aminolevulinate synthase 2)
- GLRB (glycine receptor beta)
- CSF1R (colony stimulating factor 1 receptor)
- TMEM61 (transmembrane protein 61)
- TCIRG1 (T cell immune regulator 1, ATPase H+ transporting V0 subunit a3)
- RBM20 (RNA binding motif protein 20)
- RSPH10B2 (radial spoke head 10 homolog B2)
- CCDC78 (coiled-coil domain containing 78)
- IGSF10 (immunoglobulin superfamily member 10)
- LIF (LIF interleukin 6 family cytokine)
- ZNF446 (zinc finger protein 446)
- LRRC3 (leucine rich repeat containing 3)
- PCDH17 (protocadherin 17)
- GALNTL6 (polypeptide N-acetylgalactosaminyltransferase like 6)
- SYT5 (synaptotagmin 5)
- UBR7 (ubiquitin protein ligase E3 component n-recognin 7)
- PLK1 (polo like kinase 1)
- SOX13 (SRY-box transcription factor 13)
- MMP14 (matrix metallopeptidase 14)
- WNT3 (Wnt family member 3)
- CHRNA3 (cholinergic receptor nicotinic alpha 3 subunit)
- TCF15 (transcription factor 15)
- ZBTB22 (zinc finger and BTB domain containing 22)
- ATP11C (ATPase phospholipid transporting 11C (ATP11C blood group))
- TNIP1 (TNFAIP3 interacting protein 1)
- DDX59 (DEAD-box helicase 59)
- FBN1 (fibrillin 1)
- CFAP69 (cilia and flagella associated protein 69)
- MGAT3 (beta-1,4-mannosyl-glycoprotein 4-beta-N-acetylglucosaminyltransferase)
- ENHO (energy homeostasis associated)
- MCMDC2 (minichromosome maintenance domain containing 2)
- SEPTIN1 (septin 1)
- H2BC18 (H2B clustered histone 18)
- SLC41A2 (solute carrier family 41 member 2)
- RPL4 (ribosomal protein L4)
- ATXN7L3 (ataxin 7 like 3)
- CCL28 (C-C motif chemokine ligand 28)
- RERG (RAS like estrogen regulated growth inhibitor)
- TIGD6 (tigger transposable element derived 6)
- CHPF2 (chondroitin polymerizing factor 2)
- GRIK3 (glutamate ionotropic receptor kainate type subunit 3)
- QDPR (quinoid dihydropteridine reductase)
- ERCC5 (ERCC excision repair 5, endonuclease)
- SCN11A (sodium voltage-gated channel alpha subunit 11)
- LPIN3 (lipin 3)
- ZNF211 (zinc finger protein 211)
- POGLUT3 (protein O-glucosyltransferase 3)
- TTC8 (tetratricopeptide repeat domain 8)
- SHPK (sedoheptulokinase)
- SH2D3C (SH2 domain containing 3C)
- SLC15A2 (solute carrier family 15 member 2)
- PUS3 (pseudouridine synthase 3)
- RAB3C (RAB3C, member RAS oncogene family)
- RNF146 (ring finger protein 146)
- PLEKHF2 (pleckstrin homology and FYVE domain containing 2)
- EIF2B2 (eukaryotic translation initiation factor 2B subunit beta)
- KIF2C (kinesin family member 2C)
- INPP5F (inositol polyphosphate-5-phosphatase F)
- AMFR (autocrine motility factor receptor)
- HGH1 (HGH1 cochaperone)
- THOC7 (THO complex subunit 7)
- KCNQ4 (potassium voltage-gated channel subfamily Q member 4)
- CADM4 (cell adhesion molecule 4)
- METTL13 (methyltransferase 13, eEF1A N-terminus and K55)
- GRIA4 (glutamate ionotropic receptor AMPA type subunit 4)
- LIPE (lipase E, hormone sensitive type)
- ZCCHC17 (zinc finger CCHC-type containing 17)
- ZNF487 (zinc finger protein 487)
- REEP4 (receptor accessory protein 4)
- MITF (melanocyte inducing transcription factor)
- PLXNA4 (plexin A4)
- EQTN (equatorin)
- RAB4B (RAB4B, member RAS oncogene family)
- INHBE (inhibin subunit beta E)
- MTFP1 (mitochondrial fission process 1)
- MGST3 (microsomal glutathione S-transferase 3)
- ACBD4 (acyl-CoA binding domain containing 4)
- RND3 (Rho family GTPase 3)
- MEIOC (meiosis specific with coiled-coil domain)
- SFMBT2 (Scm like with four mbt domains 2)
- LRRN1 (leucine rich repeat neuronal 1)
- CNOT10 (CCR4-NOT transcription complex subunit 10)
- ZNF610 (zinc finger protein 610)
- TBC1D30 (TBC1 domain family member 30)
- GAPDH (glyceraldehyde-3-phosphate dehydrogenase)
- MMADHC (metabolism of cobalamin associated D)
- NHLRC2 (NHL repeat containing 2)
- IPO11 (importin 11)
- ADCY7 (adenylate cyclase 7)
- ATP2A3 (ATPase sarcoplasmic/endoplasmic reticulum Ca2+ transporting 3)
- POU5F1 (POU class 5 homeobox 1)
- FAM217B (family with sequence similarity 217 member B)
- ERP44 (endoplasmic reticulum protein 44)
- PPP2R5A (protein phosphatase 2 regulatory subunit B'alpha)
- TIMM13 (translocase of inner mitochondrial membrane 13)
